# Pioglitazone_Hs 766T

Organism: Homo sapiens
Source: Harmonizome dataset Tahoe Therapeutics Tahoe 100M Perturbation Atlas
Set type: drug perturbation
Association: gene-drug perturbation associations by differential expression of gene following drug perturbation
Measurement: gene expression by RNA-seq

Pioglitazone perturbation in Hs 766T cell line (Tahoe Therapeutics)

Increased expression (100):
FLNB, TRIO, GOLGA4, CLU, ITGA6, ESYT2, MSN, NDRG1, ITCH, GPRC5A, POTEF, NAMPT, APLP2, ETS1, KDM6A, RICTOR, MYH9, FNDC3B, SMAD3, BCL2L1, B4GALT5, MINDY2, ANLN, KTN1, SPAG9,
OGA, FOXO1, NAB1, PPFIBP1, TGM2, PTPN1, KRT17, ANKRD33B, GLYAT, FOSL1, EZR, RNF19B, NR3C1, ADAM10, COPA, NPEPPS, TINAGL1, TPM3, SRP54, CUL4B, ITGA2, SQLE, PTPN12, MEF2A, ENO1,
TNIP1, EEF2, ERO1A, INSIG2, SERINC3, PIK3C2A, PDK3, EFHD2, KDM7A, USP33, CTNND1, CD99, ARHGAP29, KDM2A, NBAS, COG5, SEC23A, DIAPH3, CD46, ATP2B4, KLF7, IL1RAP, ARRDC3, YBX1, RAB6A,
PTMA, NCOA3, DLG1, GATA6, TOP2A, PPP1R12B, MCL1, ITGB1, ADAM9, PCDH1, AVL9, MYO10, BNIP3L, FAR1, POLR2A, PKM, SHC1, EMP1, TAGLN2, CEMIP, ANXA11, MYOF, ZBTB43, HYCC2, KRT6A

Decreased expression (100):
- CD55 (CD55 molecule (Cromer blood group))
- IL1RAPL1 (interleukin 1 receptor accessory protein like 1)
- MTSS1 (MTSS I-BAR domain containing 1)
- PDLIM5 (PDZ and LIM domain 5)
- TIMP3 (TIMP metallopeptidase inhibitor 3)
- INTS6 (integrator complex subunit 6)
- LMO7 (LIM domain 7)
- SLC35F3 (solute carrier family 35 member F3)
- DPYD (dihydropyrimidine dehydrogenase)
- ST3GAL6 (ST3 beta-galactoside alpha-2,3-sialyltransferase 6)
- ABI3BP (ABI family member 3 binding protein)
- PDE4D (phosphodiesterase 4D)
- KCNMA1 (potassium calcium-activated channel subfamily M alpha 1)
- HSPA5 (heat shock protein family A (Hsp70) member 5)
- SULF2 (sulfatase 2)
- PALLD (palladin, cytoskeletal associated protein)
- HERC4 (HECT and RLD domain containing E3 ubiquitin protein ligase 4)
- ALCAM (activated leukocyte cell adhesion molecule)
- HMGA2 (high mobility group AT-hook 2)
- EXT1 (exostosin glycosyltransferase 1)
- ANO1 (anoctamin 1)
- MACF1 (microtubule actin crosslinking factor 1)
- CNTNAP3 (contactin associated protein family member 3)
- MBNL1 (muscleblind like splicing regulator 1)
- RALY (RALY heterogeneous nuclear ribonucleoprotein)
- ZEB1 (zinc finger E-box binding homeobox 1)
- HIVEP3 (HIVEP zinc finger 3)
- TPT1 (tumor protein, translationally-controlled 1)
- FUT8 (fucosyltransferase 8)
- HDAC9 (histone deacetylase 9)
- CDH11 (cadherin 11)
- GNB1 (G protein subunit beta 1)
- SMYD3 (SET and MYND domain containing 3)
- RABGAP1L (RAB GTPase activating protein 1 like)
- PARP14 (poly(ADP-ribose) polymerase family member 14)
- KLF5 (KLF transcription factor 5)
- VCL (vinculin)
- MTAP (methylthioadenosine phosphorylase)
- BRIP1 (BRCA1 interacting DNA helicase 1)
- ASPH (aspartate beta-hydroxylase)
- SLC5A3 (solute carrier family 5 member 3)
- CSMD2 (CUB and Sushi multiple domains 2)
- RPL34 (ribosomal protein L34)
- DST (dystonin)
- EFNA5 (ephrin A5)
- RIGI (RNA sensor RIG-I)
- FOXP1 (forkhead box P1)
- RAD51B (RAD51 paralog B)
- HSPH1 (heat shock protein family H (Hsp110) member 1)
- BCAR3 (BCAR3 adaptor protein, NSP family member)
- PRSS23 (serine protease 23)
- GBE1 (1,4-alpha-glucan branching enzyme 1)
- EPB41L1 (erythrocyte membrane protein band 4.1 like 1)
- SP100 (SP100 nuclear body protein)
- RPS8 (ribosomal protein S8)
- TMSB10 (thymosin beta 10)
- STC1 (stanniocalcin 1)
- MECOM (MDS1 and EVI1 complex locus)
- RCOR1 (REST corepressor 1)
- CDK6 (cyclin dependent kinase 6)
- ATP1B1 (ATPase Na+/K+ transporting subunit beta 1)
- RPS12 (ribosomal protein S12)
- GNAS (GNAS complex locus)
- SLCO1B3-SLCO1B7 (SLCO1B3-SLCO1B7 readthrough)
- EIF4G3 (eukaryotic translation initiation factor 4 gamma 3)
- EXOC4 (exocyst complex component 4)
- RASAL2 (RAS protein activator like 2)
- DOK5 (docking protein 5)
- SEMA4A (semaphorin 4A)
- ABL2 (ABL proto-oncogene 2, non-receptor tyrosine kinase)
- S100A10 (S100 calcium binding protein A10)
- PCDH9 (protocadherin 9)
- DDX17 (DEAD-box helicase 17)
- SOX5 (SRY-box transcription factor 5)
- HLA-B (major histocompatibility complex, class I, B)
- DGKH (diacylglycerol kinase eta)
- LRP1B (LDL receptor related protein 1B)
- IFI44L (interferon induced protein 44 like)
- RPS24 (ribosomal protein S24)
- CDK13 (cyclin dependent kinase 13)
- MT2A (metallothionein 2A)
- SAMD9 (sterile alpha motif domain containing 9)
- JMJD1C (jumonji domain containing 1C)
- CFLAR (CASP8 and FADD like apoptosis regulator)
- RAI14 (retinoic acid induced 14)
- RPL37 (ribosomal protein L37)
- SQSTM1 (sequestosome 1)
- RPL26 (ribosomal protein L26)
- AOPEP (aminopeptidase O (putative))
- IFIT3 (interferon induced protein with tetratricopeptide repeats 3)
- DENND1A (DENN domain containing 1A)
- NFAT5 (nuclear factor of activated T cells 5)
- UTRN (utrophin)
- DDX60L (DExD/H-box 60 like)
- RNF217 (ring finger protein 217)
- CLIC4 (CLIC family member 4)
- THSD4 (thrombospondin type 1 domain containing 4)
- RPL35A (ribosomal protein L35a)
- OXR1 (oxidation resistance 1)
- RPS6 (ribosomal protein S6)
